Experiment: EGR2 KD MOUSE GSE53388 CREEDSID GENE 2344 DOWN
Species: Mus musculus (genes given as human orthologs)
Database: ChEA3 benchmark signatures
Content: genes that go down after a single transcription factor is knocked out, knocked down or overexpressed (GEO study)

Genes (109):
XCL1, AKNAD1, FCSK, RYR2, CCL3, CYP26A1, MISP, ZFHX3, HOXD10, RPL32, ANO4, COX7B2, PALM2AKAP2, HSPB1, HAO1, HEY1, PAM, CELF5, SOWAHA, CD226, SAXO1, SAT2, KISS1R, BHMT, CCDC169,
EPGN, DRGX, POLQ, DZANK1, SMCO2, C6, ANKUB1, SLC12A3, NHLH2, DMRTA1, FOXQ1, VEPH1, GZMA, GRM5, FGF18, TMEM171, PGBD1, GBE1, CPLX3, NCKAP5, MKX, IL10, ERICH6, HOXC8, NANOG,
TSGA13, CHIT1, ADAMTSL2, NLRP14, JCHAIN, CFHR3, PAX1, EGR2, TFAP2C, HEY2, MIR205, HOXC13, GREM1, VWC2L, GABRB1, RNF182, MYRFL, FAM216B, ZIC2, P2RY1, KRTAP6-2, IFNG, GZMB, BARHL2, SLC7A9,
OPRPN, TMSB4X, SLC22A16, MFHAS1, SLC26A10P, CYLC1, PIPOX, ROBO1, FOS, FBXO43, RTP3, LAD1, GAP43, WNT5A, ZGLP1, NKAPL, EPPK1, HSPA1B, HOXD9, RAI2, GRIK1, LMO3, MARCHF11, CHST1, RPLP2,
FBN2, NEMP1, ISL1, HOXA3, PTCRA, FAT3, TRANK1, MAGEA5P, ADAMTS19
